Gene list: BE-16-VM54_0.1uM
Species: Homo sapiens
Database: Harmonizome dataset NIBR DRUG-seq U2OS MoA Box Gene Expression Profiles
Description: Dose=0.1uM, Carbidopa, Dopa decarboxylase inhibitor targeting DDC (Novartis, 34359)
Link: https://pubchem.ncbi.nlm.nih.gov/compound/34359
Set type: drug perturbation
Association: gene-drug perturbation associations by differential expression of gene following drug perturbation
Measurement: gene expression by RNA-seq

Increased expression (38):
TGFB1I1, RPS16, CD59, CST3, PPDPF, MYL2, LMNA, ENAM, UBC, SNU13, GSTP1, TIMM8B, CSNK2B, TBCB, GNG5, EIF3G, APEH, CLPP, KRT18, LGALS1, RPS15, EIF5AL1, SLC35A4, ZNF90, RRP9,
PCOLCE, PRAF2, CDC20, RPS18, MVP, VAPA, UCK2, TARBP2, CD151, TNNT1, SRMS, PTOV1, HSPB1

Decreased expression (6):
HNRNPDL, PRIM2, RPS4X, THEM4, OLA1, RPL9
